E2F6
Homo sapiens, Harmonizome dataset CM4AI KOLF21J CRISPRi Gene Perturbation Atlas

E2F transcription factor 6. This gene encodes a member of a family of transcription factors that play a crucial role in the control of the cell cycle. The protein encoded by this gene lacks the transactivation and tumor suppressor protein association domains found in other family members, and contains a modular suppression domain that functions in the inhibition of transcription. It interacts in a complex with chromatin modifying factors. There are pseudogenes for this gene on chromosomes 22 and X. Alternative splicing results in multiple transcript variants. [provided by RefSeq, May 2013] (NCBI Entrez Gene Database, 1876)

Set type: gene perturbation
Association: gene-gene perturbation associations by differential expression of gene A following perturbation of gene B
Measurement: gene expression by RNA-seq

Increased expression (298):
SPDYE16, ZEB2, LRRC36, CD160, SLC1A7, FBXO47, LIX1, SIAH3, NOD2, SDSL, KCND1, BCO1, VWA3A, CCDC183, KLRF1, PRRT1, CALCA, ANKRD30B, C6orf163, OPRK1, GBX1, CKLF, STRIT1, PNLDC1, GJC2,
RAD9B, GRIN1, SNAI2, FOXP2, KNG1, TMEM176A, CACNA1I, EPS8L2, DNAJC5B, ADGRE3, SACK1A, PERM1, SH2D7, SLC5A1, RRAD, PON1, UNC13C, PNMA5, MS4A4E, ZSCAN5B, LRG1, SLC30A2, OXT, OR1R1, LGALS9,
SP6, SP5, GSTT2, TNFSF4, KCNU1, RTP1, EVPL, SLC22A7, IL18R1, HYPK, PTK6, HBZ, C19orf67, TRIM72, OTUD6A, BIRC3, POSTN, GUCY2F, C9orf152, GMFG, TMEM71, KCNE2, SPINK14, HEPHL1, DNAH2,
NYAP2, CIROZ, HAO2, BEND2, AANAT, ADGRG3, SRGN, FAM220A, TMPRSS3, WDR64, DOK7, DOK2, LY6H, SLC22A8, SEPTIN14, CPHXL2, SPMIP9, CIMAP1D, SRARP, H4C12, MYMK, TMEM225B, TMEM270, H2BW1, CFAP206,
SPACDR, CPLANE2, PLAAT4, DLK2, SOAT2, TLE6, KLHL31, OAS1, IZUMO4, ERAS, TEKTIP1, FAM3D, SYCP2, PDILT, COL19A1, PIGR, CFHR3, CCDC17, CLDN9, ASIC3, FRK, PABPC1L2A, FMR1NB, GSC, SEMA3G,
TBX5, NHLRC1, NR1I3, FAM178B, CLIP4, AGT, LURAP1L, SV2B, HTR2A, PLA2G4D, SLC47A2, AKNAD1, PDCD1, KIF4B, HUS1B, MAB21L2, TRIM55, MT1M, COX6A2, MMP3, DEFB134, BAHCC1, KCNJ15, CLCA2, NUPR1,
DES, PLET1, FATE1, AQP7, DPRX, KCNA6, CRTAM, CDHR4, HAMP, JSRP1, WFDC6, CH25H, IL17REL, EBF2, OLFML1, VAX2, ALAS2, HOXD1, TIGIT, ISLR, ISL2, CERKL, DLX2, NT5C1B, ICAM5,
LHX9, PASD1, STK32A, PSG3, PPP1R27, SFTA2, CCDC87, GRM6, SOST, CYP4B1, TTC22, FAM161B, C22orf31, GSDMC, PDCD1LG2, GALNT5, SPDYE2B, TGM2, SSC5D, TGM3, PF4V1, EIF3CL, KLK2, IL1B, MMEL1,
PRR35, SSX5, ANKRD55, ZNF750, GNB2, PCDH12, SMC1B, TARS2, BLOC1S3, KCNJ10, SLC2A9, ADM5, ABHD14A, RNASEH2C, XPA, RBMS3, ST6GAL2, OGFOD3, C1orf52, IGSF3, CLMP, RFX7, ERAP1, CYB5R2, TRAF3IP2,
TRAPPC12, NEDD4, UTP25, WRAP53, UBA5, BBIP1, BDP1, ZNF581, TF, CASP2, BCL7C, PRELP, NRROS, DNAH12, DROSHA, RBIS, TOGARAM2, PAPSS2, NDRG4, PTN, STX1A, LYSMD4, IKZF4, MRPS16, GPC3,
MYBL2, AEBP1, PLA2G2C, NHLH1, VTCN1, E2F2, PTPRN2, OVGP1, CLDND2, SGCB, MTIF3, ZNF541, CYRIA, SPATA7, ATXN7, EZH1, NBAS, HLTF, PIEZO2, SNX22, LRFN4, USP51, SYCE2, TOM1, SLC9A8,
S100A11, PANK3, GTF2H3, GPR137C, GRIN2D, PTK2B, ADAMTS20, CYP7B1, TSHR, NFKB2, SLC7A10, AURKC, MAMDC4, CABLES2, NLRP1, B3GNT9, ANKMY1, AHSP, PCP4L1, COPG2, EFCAB13, CYB561, CEP170B

Decreased expression (130):
RGPD1, CYP1B1, H2BC10, IL6R, HIVEP3, LAMA4, TUFT1, MYO16, S100Z, C11orf96, PNMA8C, BTBD18, DNAJB7, RASEF, BTNL2, DCAF12L2, TSNAXIP1, EDN1, PRSS51, KHDC3L, CFAP100, DUSP8, IMPG1, SCN7A, SCIMP,
CDK3, NPNT, CPPED1, ENPP4, BTN1A1, SULT1A3, HCST, PVALEF, CPSF4L, KLK5, SPATA17, CCDC73, DENND2D, PLEKHN1, CSRNP1, CCNA1, PCDHGA5, PLAC1, DIAPH3, MLH1, PCDH17, CDK5R1, PEX14, TEX22, ZSCAN5A,
ZNF717, FUT1, DHFR2, KCNRG, EML5, CCDC60, JUNB, SLC12A5, TP53TG5, ATL2, ADGRB1, KHDC1, GLYCTK, ADRA1A, MOSPD1, PCDHA12, IMP4, GOSR2, PPEF1, IRF9, RFC4, FGFR1OP2, SHANK3, SZT2, CPEB3,
B9D2, DIS3, RASAL2, NPIPA1, TMED7, ARHGAP29, HLA-G, RPH3A, RASD1, GIN1, MFSD12, H2BC14, ACAT1, CDC37L1, CCNH, SEPTIN5, C19orf18, AGAP5, BZW1, NCOA5, TBC1D2B, BRMS1, POU6F2, TRAPPC4, AASS,
IFT88, ABAT, RERE, CCT7, EMD, DPY19L3, NCF2, ERLIN2, DUSP14, SACK1F, CBR1, DAXX, GRSF1, GP6, ALDH4A1, ATP7A, CHST13, MTCP1, PPIB, RIPK1, C19orf33, ZNF432, INO80D, XRCC5, KLHL26,
GFM1, JPH3, ZNF710, TLK2, TUBA4A
